Gene list: Impact Hyperrlnc Knockdown Pericyte GSE92887 1
Species: Mus musculus
Database: Enrichr library RNAseq Automatic GEO Signatures Mouse
Study: GSE92887
Set type: genes differentially expressed between conditions of a GEO RNA-seq study

Up-regulated or higher (250):
GM10025 Adarb2 Hsbp1l1 Il4i1 Gm12424 Cd200r3 Serpini1 Gm13244 Gm16588 Spock3 Plcd4 Slco1a6 Slc6a18 Ywhaq-ps3 Grk4 Gm28155 Rpl31-ps12 Slc44a3 Gm2026 Bmp3 Sema4d Gm14735 Gm16503 Gm31663 Gm2531
Gm17415 Sycp1 Rps15a-ps7 Catsperg1 Gm21244 Gm44245 Opcml Gm6478 Gja8 Gm10273 Gm15421 Cabp1 Fus Gm20422 Skint4 Gin1 Rasgrf1 Gm5539 Gm14542 Samd12 Slc13a1 Ifi205 Slc35f3 Scn3a Fam227a
Rpl14-ps1 Ap3m1-ps GM21750 Impg2 Slc17a8 BC024139 Gbp4 Gm43802 Gm6641 Gm4787 Gm28362 Gm9930 Slc6a20b Gm16487 Col27a1 Ackr4 Gm20946 Gm16550 Il5ra Iigp1 Tmed2b Mettl21c Mme Tmem52b Gm16223
Myzap Gm12693 Nphs2 AC182748.3 Mrap2 Cyyr1 Slc12a5 Triml1 Pou5f2 Mmp16 Ccr5 Tmem150c Adam28 Cdh10 Cyp4x1 Gm10052 A830018L16Rik Necab1 Pcdhgb8 Gm8894 Gm42927 Gm10156 A530064D06RIK Csf2rb2 Onecut2
Ccdc85a Zfp661 Gpr183 Gm43555 Rpl21-ps6 Apob Gm43540 Slc26a9 Gm12276 Asxl3 Fhit Grin3a Gm43008 Dlec1 Gm14292 Nrxn1 Gm4617 Btbd16 Gm20441 Sprr2a2 Gm15739 Or12j5 Slc38a11 Pla2g4b Gm10163
Gm6863 Gm10330 Rbm8a2 Gm10912 Cfap45 Vmn2r29 Wdr72 Gm8108 Gm16147 Ptprr Ca5a Alox8 Prss30 Cd46 Gm37515 Jakmip1 GM21833 Adgrd1 Srsf3-ps A330044P14RIK Vmn2r55 Veph1 Cstad Wasf3 Eci3
AC168977.1 Bglap2 Crx GM21897 Dlx2 Dlx1 Gm10108 Usp29 Themis Ly6m Hsf5 Marchf4 Gm4791 Themis2 Capns2 Slc30a8 Ankrd66 Gm5537 Lrrc19 Gm5380 Mccc1 Nanp Pde6h Rtl4 2410024N13Rik
Tmprss11g Gpr21 BC085271 Gpr160 Pm20d2 GM20388 Cyp2j5 Tma7-ps Nupr2 Prame62 Hspe1-ps5 1700109H08Rik D630045J12Rik Vwf Ano4 Camk2a Exph5 Gm21596 Tnfrsf11b Eno4 Drp2 Rs1 Aim2 Pcsk5 Rpl36a-ps2
Acsm2 Fbxw19 Ccl28 Ddi1 Rbm3-ps Zmynd12 Lag3 Itga4 Kcnj13 Tmprss11d Gm17131 Rac2 Gm3257 Abca8b Alyreffm1 Insyn2a Gm7609 Efcab5 Gm16106 Gm37102 Xlr Gm15916 Traf5 B3galt2 Ang2
Tmem278 Gm42718 Fign Gm7645 Cyp19a1 Gm12338 Atoh8 Mndal Papolb Pate14 9130230L23Rik Gm14654 Gm37601 Prkcq Dmp1 Pln Pak6 Tbc1d4 Gm16056 Mboat4 4930512M02Rik Pcca Gm21969 B3galt1 Gm5564

Down-regulated or lower (250):
Npas1 Gm20458 Creld1 Tpm3-rs7 Gm45234 Gm7336 Jmjd6 Rpl10a-ps1 5031439G07Rik Igsf8 RP23-114A6.7 Ppp1ccb Rps2 Lrrc14 Ppp2r1a Gm13007 2310022B05Rik Pgp Kctd11 Vps37b P4ha1 Qtrt1 Efemp2 Slc2a6 Stk24
Gm7867 Edn1 Glis2 Gm6433 Plod2 Ftl1-ps2 Hsf1 Sft2d3 Slc1a4 Sys1 Gm10284 Gm2546 Ccdc92b Actg1 Gm5523 Ccdc107 Siah2 Rdh11 Slc35e1 Pgk1 Tmem179 Dhcr24 Gm13464 Gm7729 Gpc2
Kdelr3 Yif1a Rps2-ps13 Twist2 GM17402 Slc35a4 Hyal3 Gm10232 Tubb3 Mthfd1l Gm4963 Pfkfb3 Proser2 Rhox8 Gm7847 Tspo Mfap5 Fam131b P2ry2 Slc2a1 Nkiras2 Map10 Mkrn3 Hal H4c17
Asns Irak2 Epm2a Mmp10 Aacs Gm4795 Limk1 Dmwd Plp2rt Fbl-ps2 Nherf2 Inha Pemt Atf5 Slc6a9 Gpr35 Gys1 Bhlhe40 Gm28047 Taf1c Fblim1 Spns2 Plekhg2 Bloc1s3 Rpl9-ps7
Errfi1 Pramel4 Gm13394 Gm11185 Zfp580 Gm15429 B3gnt4 Gm9964 Gm6335 Igsf23 Nradd GM10478 Gjb4 Cdc42ep1 Gm16165 Has1 Nab2 Gm20431 Gm15710 Crmp1 Chac1 Gm43064 Egln1 Gm4735 Spata31f1a
Slc7a5 Rtl8a Pmp22 Sdc3 Gm12091 Ca9 Mif Cbarp Slc27a4 Pygl Snx21 Erfe Egr2 Gm6316 Aldh18a1 Dpagt1 Klhl30 9130213A22Rik Ninj1 Pgm2 Gm7592 Gm13238 Atp5mg Gpr179 Pim3
Llgl1 Cox7c Gm3534 Gm9791 Gm2058 Zpr1 Tysnd1 Stbd1 Gm10290 P4ha2 Scd2 Med16 Slc10a4-ps Ttll11 Ube2ql1 Gm28042 Prmt2 Mta1 Ak5 Gm15172 Gm8806 Gm20518 Slc25a1 Gm16470 Septin5
Garin1b RP23-9C19.1 Cabp4 Pgam1 Gm20695 2510039O18Rik Pold4 Lrrc41 Gapdh Pfkp GM20390 Trib3 Angptl4 Nr2f6 Metrnl Impdh2-ps Abhd17a Mcpt8 GM20671 Eno1 Rhog Tmem221 Ak4 Xkrx Ccbe1
Gm9260 Sphk2 Gp1bb Gm8225 Gm8756 Gng13 Ier3 Rnf126 Gm13882 Pkm Zxda Fhl3 Gpsm3 Lss Tbata Herpud1 Gpr37 Tm7sf2 Gpi1 Fcna Gm10254 Ero1a B3gnt3 Rnf217 Shmt2
Prelid1 Hmgxb3 Scamp4 Glt8d2 Rassf7 Atp5mc1 Tspan9 Krt19 Acly Fads3 Sqle Prr5 Ppp2r5b Gm44503 Il34 Gm13039 Hoxa1 Gm8055 Map1s Rras Elovl1 Hmgcr Glcci1 Gm2606 Gm5239
